CPC006 A375 24H-manumycin a-9.08
Homo sapiens, Enrichr library LINCS L1000 Chem Pert

Set type: genes differentially expressed after treatment with a drug or compound
Resource: https://clue.io/

Up-regulated or higher (229):
SMNDC1, KCNQ2, AMPH, AKAP8L, HNF4G, C1QA, EI24, CHD8, AQP1, TRPM3, LAMA1, BTF3P11, IL17RC, MARS1, ERG, GFUS, PPP1CA, NQO2, ARHGAP33, IGHMBP2, PLSCR2, NEU2, SUV39H1, DYSF, C1orf116,
CEP104, CCND2, FAIM, FOSL2, SLC29A1, SERPINB13, BAP1, CCNC, MPC2, ARHGAP35, PLPBP, RASL12, NPEPL1, KAT7, FOXC2, AKR1B1, REG1CP, YME1L1, IQCH, PRX, CAT, KCNK5, LSM14A, CRYGB, OPRM1,
INKA2, KHDRBS3, GTF2E2, ODR4, ATP6V0A2, RAB2A, PTMA, TADA3, OR1D2, HEMK1, RFX1, C11orf71, PPP1R14B, NPR2, DNMT1, REEP5, EXOSC4, CALU, NRG1, ATP6V0A1, IFT81, JPT2, RREB1, ABI2, DSG2,
HUNK, RASGRP2, FNBP1, RELB, NPTN, CCKBR, WASHC3, BATF, PRC1, HSPH1, ATP1B1, SYNRG, CCR9, REEP4, C6orf62, PAGR1, TRAM2, ARHGAP28, PROM1, HAVCR1, EPS8L1, TLL2, GRM1, KIF18B, IFNGR1,
ZNF586, TAF4, MAPRE3, ARL4D, OR10H2, LIMCH1, CASQ1, TXNRD1, LAP3, MLEC, LILRB3, TJAP1, DECR2, NPTX1, FERMT2, KCND3, RAD50, ADAMTS7, ATP2B2, ACD, CALHM2, NREP, TNFRSF9, DLGAP2, KLHL26,
PTK2B, ITPR1, SLC26A1, LAMP2, LMX1B, TCP11L1, PCNA, LRPAP1, SLC27A3, PKLR, PTPRF, PRY, ARC, TAF1A, STUM, RFPL2, POLD4, H2BC4, ITGB1BP1, TFAP2A, HSP90B1, DDX31, IDUA, NPHS2, AP2S1,
DUSP7, NOX4, TGFB2, NABP1, AKAP9, KIF5B, ELF5, NRIP3, PPP1CB, PRCP, TCP10L3, GAPDH, HOMER2, UBQLN2, CHML, MAB21L1, VAMP4, SZRD1, PHGDH, ARSD, MSX1, SYTL2, AURKA, NPRL3, DTNA,
PRPF18, PLXNA1, ANKRD10, HSPG2, SFRP1, CFH, TBC1D1, BRD3OS, TMT1A, EN1, RFC5, DVL1, ITGB3, SMYD3, NR3C1, CLEC16A, PLCB3, C5, P4HA2, INVS, DTNB, IGHM, DICER1, LAMB4, INTS9,
NPR3, LOX, COIL, BSPRY, ITPK1, UBAP2L, LOC100508797, DNAH6, RNF167, PGGT1B, ZFAND5, HSPA1L, NPHP4, ITM2B, ABR, ZNF512B, CCND1, COPZ2, CCDC59, CD44, FBXO7, ATP2B3, GPR22, MPP3, FN1,
CMAS, IDH3B, HUS1, RPA1

Down-regulated or lower (133):
CLN3, LYRM1, ARHGAP25, DAG1, RTN2, CCN2, CSH1, CD69, CALM1, ASF1B, CCDC92, JMJD6, CPNE6, PUM2, CCDC33, TSPAN3, ACAT1, HPN, CEP97, ATF7IP, SMARCA4, CSNK1A1, CEBPE, GRIN1, HS3ST1,
IL6, ABHD5, BFAR, COL8A1, ABCD1, BCAT1, RADX, FLOT1, CD27, SESN1, TMCO1, SUGCT, MIR9-1HG, AIMP2, ST3GAL5, GHR, CALM3, RMC1, USP6NL, DAXX, COPB2, HLA-DRA, ALDH7A1, CIB2, CIAO1,
TLR4, DSCR4, PVRIG, PIN1, COL4A6, POP4, ADO, GCAT, DLK2, CRYZ, GATA3, CLDN7, FOXF1, AKTIP, AKR1C1, GP2, EBP, CSPG4, BCR, AKT3, BBIP1, DRAM1, PTGS1, NOP14-AS1, FXR1,
CSGALNACT2, AFM, ALOX5AP, FXYD6, HOXB6, DHRS2, KIF14, CD1E, FBXW4P1, PRB1, CSNK2A1, PPP1R17, KDSR, CEP83, BCL7A, DYNLL1, DYRK1B, HADHB, C2, CASKIN2, ETS2, ERAP1, EGFR, CPS1-IT1, ITGAE,
ADRB3, ARF1, GALR3, EIF2D, NTRK2, DNAH3, CDC34, CYP1A1, NT5DC2, NPC1, ATP6V1D, ASAP3, DCAF8, ADD3, DOCK5, BNIP3L, RAC2, TNFRSF4, ZNF451, SHC1, ADCY2, HADH, H2BC8, ATP5MG, CTNND1,
CPS1, CENPM, CCDC40, BABAM2, CLUL1, FERMT2, HSD17B12, GCNT3
